Entecavir (monohydrate)_LS 180
Homo sapiens, Harmonizome dataset Tahoe Therapeutics Tahoe 100M Perturbation Atlas

Entecavir (monohydrate) perturbation in LS 180 cell line (Tahoe Therapeutics)

Set type: drug perturbation
Association: gene-drug perturbation associations by differential expression of gene following drug perturbation
Measurement: gene expression by RNA-seq

Increased expression (100):
- NPSR1 (neuropeptide S receptor 1)
- SLC7A11 (solute carrier family 7 member 11)
- EZR (ezrin)
- GMDS (GDP-mannose 4,6-dehydratase)
- ITGA6 (integrin subunit alpha 6)
- NALF1 (NALCN channel auxiliary factor 1)
- ALCAM (activated leukocyte cell adhesion molecule)
- ATP1B1 (ATPase Na+/K+ transporting subunit beta 1)
- HSPD1 (heat shock protein family D (Hsp60) member 1)
- CD55 (CD55 molecule (Cromer blood group))
- GRIN2B (glutamate ionotropic receptor NMDA type subunit 2B)
- ANXA2 (annexin A2)
- PTPRK (protein tyrosine phosphatase receptor type K)
- EMP1 (epithelial membrane protein 1)
- FTH1 (ferritin heavy chain 1)
- CD46 (CD46 molecule)
- HSP90AA1 (heat shock protein 90 alpha family class A member 1)
- EPS8 (EGFR pathway substrate 8, signaling adaptor)
- CALB1 (calbindin 1)
- AGAP1 (ArfGAP with GTPase domain, ankyrin repeat and PH domain 1)
- GREB1L (GREB1 like retinoic acid receptor coactivator)
- ANTXR2 (ANTXR cell adhesion molecule 2)
- FLNB (filamin B)
- MDM2 (MDM2 proto-oncogene)
- LGALS3 (galectin 3)
- GPHN (gephyrin)
- RBPJ (recombination signal binding protein for immunoglobulin kappa J region)
- PABPC1 (poly(A) binding protein cytoplasmic 1)
- EREG (epiregulin)
- VCL (vinculin)
- GBE1 (1,4-alpha-glucan branching enzyme 1)
- MED13L (mediator complex subunit 13L)
- PHLDA1 (pleckstrin homology like domain family A member 1)
- PSD3 (pleckstrin and Sec7 domain containing 3)
- FBXW7 (F-box and WD repeat domain containing 7)
- LRRFIP1 (LRR binding FLII interacting protein 1)
- ESYT2 (extended synaptotagmin 2)
- FAT1 (FAT atypical cadherin 1)
- HNRNPU (heterogeneous nuclear ribonucleoprotein U)
- MBNL1 (muscleblind like splicing regulator 1)
- BAIAP2L1 (BAR/IMD domain containing adaptor protein 2 like 1)
- IARS1 (isoleucyl-tRNA synthetase 1)
- GRB10 (growth factor receptor bound protein 10)
- MSI2 (musashi RNA binding protein 2)
- PSMD14 (proteasome 26S subunit, non-ATPase 14)
- RNF217 (ring finger protein 217)
- BCAT1 (branched chain amino acid transaminase 1)
- LAMA4 (laminin subunit alpha 4)
- ANXA1 (annexin A1)
- PARD3 (par-3 family cell polarity regulator)
- PPARG (peroxisome proliferator activated receptor gamma)
- GPRC5A (G protein-coupled receptor class C group 5 member A)
- FOS (Fos proto-oncogene, AP-1 transcription factor subunit)
- MUC5AC (mucin 5AC, oligomeric mucus/gel-forming)
- PDE4D (phosphodiesterase 4D)
- LOC102724023 (glutamine amidotransferase class 1 domain containing 3B)
- MED13 (mediator complex subunit 13)
- SERPINB5 (serpin family B member 5)
- BIRC6 (baculoviral IAP repeat containing 6)
- ARHGAP6 (Rho GTPase activating protein 6)
- WDR43 (WD repeat domain 43)
- PPP2R2A (protein phosphatase 2 regulatory subunit Balpha)
- EEPD1 (endonuclease/exonuclease/phosphatase family domain containing 1)
- ANKRD17 (ankyrin repeat domain 17)
- RAP1B (RAP1B, member of RAS oncogene family)
- RREB1 (ras responsive element binding protein 1)
- EXT1 (exostosin glycosyltransferase 1)
- WAC (WW domain containing adaptor with coiled-coil)
- PTBP3 (polypyrimidine tract binding protein 3)
- RNF145 (ring finger protein 145)
- JMJD1C (jumonji domain containing 1C)
- PSME4 (proteasome activator subunit 4)
- GDF15 (growth differentiation factor 15)
- MUC6 (mucin 6, oligomeric mucus/gel-forming (gene/pseudogene))
- DIP2B (DIP2 acetate--CoA ligase B (putative))
- CASK (calcium/calmodulin dependent serine protein kinase)
- MAML3 (mastermind like transcriptional coactivator 3)
- SVIL (supervillin)
- FNDC3B (fibronectin type III domain containing 3B)
- RALGPS2 (Ral GEF with PH domain and SH3 binding motif 2)
- PELI1 (pellino E3 ubiquitin protein ligase 1)
- DHX15 (DEAH-box helicase 15)
- EHBP1 (EH domain binding protein 1)
- TNFRSF10B (TNF receptor superfamily member 10b)
- APBB2 (amyloid beta precursor protein binding family B member 2)
- SEC31A (SEC31 homolog A, COPII component)
- CTNNA1 (catenin alpha 1)
- REV3L (REV3 like, DNA directed polymerase zeta catalytic subunit)
- GSK3B (glycogen synthase kinase 3 beta)
- GLS2 (glutaminase 2)
- PCBP2 (poly(rC) binding protein 2)
- FAM13A (family with sequence similarity 13 member A)
- MAML2 (mastermind like transcriptional coactivator 2)
- TAF1D (TATA-box binding protein associated factor, RNA polymerase I subunit D)
- RAB3GAP1 (RAB3 GTPase activating protein catalytic subunit 1)
- KDM6A (lysine demethylase 6A)
- FUT8 (fucosyltransferase 8)
- TES (testin LIM domain protein)
- DIAPH2 (diaphanous related formin 2)
- LRCH1 (leucine rich repeats and calponin homology domain containing 1)

Decreased expression (100):
GAPDH, HSP90B1, RPS2, RPS6, PTMA, HSPA5, DSPP, RPL12, PDIA4, FTL, RPS19, NPM1, RPS12, RPS8, RPS3, TPT1, VEGFA, DSG2, RPL36, B2M, HSPA8, CALR, RPL19, RPL7, RPS29,
KRT18, TNS4, RPLP2, RPL11, CANX, RPS23, CD44, RPL3, RPL32, MT2A, SPTBN1, CLTC, CEMIP2, RPLP1, RPS27A, RPL31, RPL26, PKM, RPS27, ENO1, H1-4, NDRG1, RPS17, CALM2, RPL18,
RPL37A, RPS13, H1-0, RPS18, RPL21, SEL1L, RPL38, ARL15, AREG, UQCRB, ADARB1, PDZD8, RPL7A, RPS11, P4HA1, PAPOLA, ARL6IP1, RPL5, AGR2, RPL9, RPL17-C18orf32, NEBL, TGFBR2, RPL36A, ACTR2,
GPSM2, KDM3A, MUC13, APLP2, TMED2, ABHD17C, ISG15, KRT19, RPL4, RPL34, RPL8, GOLGB1, EIF3A, RPL15, RPL27, SET, PDIA6, TMTC2, RSL24D1, SERF2, PIGR, CALU, VDR, RPL28, AP2B1
